CPC006 A549 6H-vorinostat-11.1
Homo sapiens, Enrichr library LINCS L1000 Chem Pert

Set type: genes differentially expressed after treatment with a drug or compound
Resource: https://clue.io/

Up-regulated or higher (198):
ABR, ABRAXAS2, ACADL, ACOX3, ACSBG1, ACSBG2, ADAMTS2, AKR1C2, ALAS1, ALDOB, ALOXE3, ANGEL2, ANKMY1, ANKRA2, ANXA11, APAF1, APBA1, APBB2, APOE, AQP4, ARF3, ARHGAP28, ARL4C, ASS1, ATG13,
ATP6V0A2, ATXN2L, AVEN, BAX, BBIP1, BEX4, BIRC2, BNIP3, BTF3P11, C10orf95, C11orf71, C3orf36, C9orf40, CA12, CA5BP1, CACNA1D, CACNA1F, CALCRL, CAPN9, CASQ2, CCDC144A, CCDC59, CCDC91, CCKBR, CCNA1,
CCNA2, CCT6A, CD164, CD1B, CDC16, CDKN2A, CDS2, CEP72, CFH, CHMP4A, CLEC16A, CNOT3, CNOT8, COL18A1, COL1A1, COL4A3, COL6A3, COPS7B, COPS8, CPNE6, CREG1, CRH, CRISP1, CS, CSNK1G2,
CTNNA1, CUL4B, CYP11A1, DCLK1, DDX42, DDX52, DGCR8, DHRS12, DMTN, DNAH3, DNASE1L3, DNMT3L, DST, DUSP1, EDNRA, EIF2D, ELK1, ELP4, EMG1, EPOR, ETAA1, ETV2, EXOG, F7, FBN1,
FBXO24, FGF14, FOSL2, FRS2, FSHB, GADD45A, GALC, GHR, GNAI2, GNAI3, GNAQ, GOLGA1, GP6, GRK6, GTF2H3, GUCY1B1, GUCY1B2, GULP1, H2AX, HBS1L, HFE, HLA-F-AS1, HMGXB4, HMOX2, HNF4A,
HOMER3, HSP90AA1, HSPH1, IFI44L, IGFBP1, IGFBP2, IGHM, IL22RA1, IMP4, ITGB4, ITPR1, ITPR2, JAG2, JUND, KCNQ1, KIF18B, LHFPL6, LIG3, MAP3K4, MCOLN1, MELK, MPIG6B, MRM1, MXI1, NFIB,
NOLC1, NPEPL1, NPM1, NPTN, NPY, NR2F6, NRF1, NRG1, P4HTM, PAGR1, PKLR, PLEKHM1, PLPBP, PLS1, PPIG, PRCP, PRKCQ, PTGES, PTPN12, RADX, RASA1, REEP4, RELB, RETREG2, REX1BD,
RNH1, RPA1, RREB1, SOX11, SRC, ST3GAL6, SYNRG, TAF7L, TAF9B, TCP11L1, TEDC2, THAP12, VCAM1, VWA7, XK, ZNF586, ZNF593, ZNF821, ZNF83, ZNF862, ZNF91, ZSCAN32, ZWINT

Down-regulated or lower (172):
AASDHPPT, ACTN4, ACTR2, ACTR5, ADD3, ADM, AHSA1, AHSG, AIMP2, ALDH1L1, ALDOB, ALX3, AMACR, ANKRD12, APBB2, APOB, APOBEC3G, APOH, APOL1, ARAP2, ARHGAP25, ARHGAP32, ARHGEF17, ARID5B, ASGR1,
ASMT, ASMTL-AS1, ATP2A3, ATP6V0E2, ATP6V1C1, B3GALT1, BAHCC1, BBIP1, BCR, BHLHE40, BIN1, BLK, BMP4, BMP6, BNC2, BRCA2, BTBD8, BTG3, C11ORF48, CACNA1I, CALY, CASKIN2, CASP1, CASP3, CBS,
CCL5, CCNP, CCT3, CD47, CD81, CDHR1, CDK5RAP3, CDKN1C, CES1P1, CGGBP1, CHD3, CISD1, CLIP1, CLN3, CLN8, CNOT7, COG2, COL4A6, CRB1, CROCCP3, CSN2, CTNS, CTRL, DAXX, DCAF6,
DCAF8, DEGS1, DGCR11, DGKA, DIRAS3, DMAC2L, DNAH17, DNAI2, DNAJC4, DOCK5, DOCK6, DPYSL3, DSP, EDA, EHMT1, EIF1AX, EIF4A1, ELAC1, ELK4, ELP5, EP300, EPO, ERAP1, ERGIC3, ERLIN1,
EXOSC4, FAM32A, FBXO11, FDFT1, FERMT2, FGA, FGFR2, FHL2, FTSJ1, GABRR2, GAPDH, GHITM, GNG11, GPR137, GTF2H5, H2AC8, HHEX, HIP1R, HLA-DMA, JMJD6, JPT2, KCND3, KIF20A, LINC01565, LIPA,
LOC100170939, LOC1720, LPGAT1, MAPKAPK2, METRN, METTL4, MISP, NIPSNAP1, NMT1, NOC2L, NOSIP, NRAS, NTRK2, NUS1P3, NUSAP1, PCM1, PGGT1B, PHKB, PRDX6, PRKAR1B, PRR15L, PUM2, PUS7L, RAC2, RECK,
RFX5, RGS10, RPA3, RPAP1, RPN1, SH3BP5, SNHG20, STAT5B, SUB1, TMCO1, TMEM258, TRIO, TSKU, TSPAN4, TSR3, TUBB6, USP14, UTP25, WDR26, XBP1, ZNF148, ZNF232
